Organism: Homo sapiens
Source: DSigDB
Evidence: expression signature from Connectivity Map microarrays

Up in HL60 cells (15):
ABCA1, EEF1D, EEF1E1, ENO1, HDGFL3, MCL1, NSL1, NUCKS1, PGK1, PMCH, PTENP1, RPAIN, SLC39A8, VDAC3, WSB1

Compound: altretamine
